# BRD-K53780220_N-((1H-benzo[d]imidazol-2-yl)methyl)-2-morpholino-9-(thiophen-3-yl)-9H-purin-6-amine_HT29_6.0_h_10.0_um

Organism: Homo sapiens
Source: Harmonizome dataset LINCS L1000 CMAP Signatures of Differentially Expressed Genes for Small Molecules
Set type: small molecule perturbation
Association: gene-small molecule associations by differential expression of gene following small molecule perturbation
Measurement: gene expression by L1000 assay

Increased expression (57):
- 1060P11.3
- ACTA1 (actin alpha 1, skeletal muscle)
- ADD3 (adducin 3)
- AEBP1 (AE binding protein 1)
- ALDH5A1 (aldehyde dehydrogenase 5 family member A1)
- AOX1 (aldehyde oxidase 1)
- ASPN (asporin)
- ATF3 (activating transcription factor 3)
- CCN1 (cellular communication network factor 1)
- CD38 (CD38 molecule)
- CD74 (CD74 molecule)
- CHGB (chromogranin B)
- COL18A1 (collagen type XVIII alpha 1 chain)
- COXFA4L2 (cytochrome c oxidase hypoxia associated subunit FA4L2)
- CRIP2 (cysteine rich protein 2)
- DDIT4 (DNA damage inducible transcript 4)
- DNAJC10 (DnaJ heat shock protein family (Hsp40) member C10)
- DSP (desmoplakin)
- EGR1 (early growth response 1)
- EPCAM (epithelial cell adhesion molecule)
- EPHX2 (epoxide hydrolase 2)
- F13A1 (coagulation factor XIII A chain)
- GADD45B (growth arrest and DNA damage inducible beta)
- GSTA1 (glutathione S-transferase alpha 1)
- H2BC5 (H2B clustered histone 5)
- HES1 (hes family bHLH transcription factor 1)
- IER3 (immediate early response 3)
- IFITM1 (interferon induced transmembrane protein 1)
- IFITM3 (interferon induced transmembrane protein 3)
- IGFBP2 (insulin like growth factor binding protein 2)
- ITGA4 (integrin subunit alpha 4)
- LEF1 (lymphoid enhancer binding factor 1)
- MME (membrane metalloendopeptidase)
- MMP9 (matrix metallopeptidase 9)
- MYH2 (myosin heavy chain 2)
- MYL6B (myosin light chain 6B)
- MYOT (myotilin)
- NHERF1 (NHERF family PDZ scaffold protein 1)
- OLFM4 (olfactomedin 4)
- PDLIM1 (PDZ and LIM domain 1)
- PFKM (phosphofructokinase, muscle)
- PLAT (plasminogen activator, tissue type)
- PRKAR2B (protein kinase cAMP-dependent type II regulatory subunit beta)
- PSMB9 (proteasome 20S subunit beta 9)
- S100A14 (S100 calcium binding protein A14)
- SH3YL1 (SH3 and SYLF domain containing 1)
- SPINT2 (serine peptidase inhibitor, Kunitz type 2)
- TGFA (transforming growth factor alpha)
- THY1 (Thy-1 cell surface antigen)
- TIMP3 (TIMP metallopeptidase inhibitor 3)
- TNNC1 (troponin C1, slow skeletal and cardiac type)
- TNNT1 (troponin T1, slow skeletal type)
- TPD52L1 (TPD52 like 1)
- TSPAN7 (tetraspanin 7)
- VARS1 (valyl-tRNA synthetase 1)
- VIM (vimentin)
- WASF1 (WASP family member 1)

Decreased expression (71):
ACBD3, ADNP, ATP1B1, ATP9A, AURKA, AURKB, AUTS2, CANT1, CCNA2, CCNF, CDC25A, CDC25B, CDC6, CDK7, CDKN1B, CEBPZ, CEMIP2, CX3CR1, CXCL14, DKK1, DNAJB1, GABPB1, GNE, GRWD1, GSPT2,
HMOX1, HNMT, HSPA1A, HSPA8, HSPB8, IDI1, JMJD6, MCM10, MED13, MGLL, MLPH, NAV2, NET1, NOTCH2NLA, NRIP1, NUP50, NXT1, PFKFB3, PPARG, PPFIBP2, PPIF, RBP4, RGS2, RIOX1, RNMT,
RPL27A, RPP38, RPS11, RYBP, SCGB2A2, SPRY2, SUV39H1, TACC2, TFAP2C, TGFBR3, TIMM9, TIPARP, TLE1, TNPO1, TXLNA, WEE1, WSB1, XBP1, YTHDF1, ZBED5, ZMIZ1
